CRCGN012_HEPG2_24H:H06
Homo sapiens, Harmonizome dataset Carcinogenome Chemical Perturbation Carcinogenicity Signatures

1-amino-2-methylanthraquinone 1.24 um perturbation at 24 h in HEPG2 (Carcinogenome)

Set type: small molecule perturbation
Association: gene-small molecule perturbation associations by differential expression of gene following small molecule perturbation
Measurement: gene expression by L1000 assay

Increased expression (65):
DYNLT3 NR1H2 STIMATE NUDT9 PPARG ATP11B HERC6 PNKP INTS3 E2F2 AMDHD2 CSK UBQLN2 MNAT1 EPHB2 SNAP25 EPHA3 TIAM1 VPS28 VAV3 PEX11A GSTZ1 HOXA10 CHMP6 GPATCH8
RELB GATA3 KCNK1 POLE2 ADGRE5 MKNK1 ST3GAL5 CIAO3 KDM5A CCNF IKZF1 RPL39L SLC22A3 BBS7 CILK1 IL5 H2BC12 WASF3 NUDT6 PTOV1 MAST2 ERCC1 OLAH PLCL1 VSTM4
DNAJB2 S100A6 HOXC10 MAGEC1 MAMLD1 RRAS CLPTM1 MCPH1 GARRE1 LIPG FOXD2 SPOCK3 OPA3 CLPX PSMC4

Decreased expression (25):
TARBP1, LDHD, RFC2, ZMIZ1, DERA, CNDP2, YME1L1, ZNF586, HACD3, ITFG1, CASP7, NR2F6, TLE1, GDF15, SLC7A5, TCTN1, C2CD5, CTNND1, DUSP8, B3GNT2, TMEM97, APEH, FBXW4, BAG1, IRAK1
